Organism: Homo sapiens
Source: Enrichr library LINCS L1000 CRISPR KO Consensus Sigs
Set type: genes differentially expressed after knockdown, knockout, mutation or overexpression of the named gene
Resource: https://maayanlab.cloud/sigcom-lincs/#/Download

Up-regulated or higher (246):
ACOT7, ACP5, ACSF2, ACSM3, ADAMDEC1, ADI1, AIM2, ALCAM, ALDH3A1, ALOX5, ALOX5AP, ANPEP, AOC1, APOBEC3B, APOBEC3G, AQP9, ARL3, ARNT2, ATP2B1, ATRAID, BACE2, BANK1, BCL2A1, BIK, BIRC3,
BMP4, BTK, CALML4, CASP1, CAV1, CCL4, CCL5, CCNB2, CCNF, CCR2, CD38, CD48, CD74, CD86, CD96, CDC20, CDC25B, CDC42EP3, CETN2, CHN1, CLC, CLCA1, CLEC11A, CLEC4A, COL1A2,
COL4A5, COQ2, CPOX, CSGALNACT1, CST7, CTSS, CXCL1, CXCL5, CYBB, CYBRD1, CYTIP, DCXR, DEFA5, DEFA6, DEFB1, DIAPH2, DIP2C, DLGAP5, DPEP1, EAF2, EAPP, EFNB2, EGR3, EIF1AY, ENO2,
ENTPD1, EPHB2, EPHX2, ERAP2, EREG, EVI2A, FABP1, FABP6, FBXL5, FCGR2C, FCN1, FERMT1, FGFR2, FOSL2, FUT8, FXYD3, FZD5, GAD1, GALC, GBP1, GCA, GGH, GPD1L, GPR65, GYPC,
GZMA, GZMB, HAT1, HBB, HDAC4, HEPH, HLA-DPA1, HLA-DPB1, HLA-DRA, HLA-DRB1, HOXB6, HOXB7, HSD11B2, IARS2, IL15, IL7R, ITGB3BP, IVNS1ABP, JAG1, JCHAIN, KAT2B, KDM5D, KHK, KLK8, KRT20,
KYNU, LAGE3, LGALS3, LRIG1, LSM5, LTBP1, LY75, LY96, LYZ, MAD2L1, MAMLD1, MAP2K6, MGAM, MILR1, MLPH, MME, MMP12, MMP3, MNDA, MRPS16, MUC16, MYO5C, MYRF, NAAA, NAT1,
NBL1, NCF4, NFE2L3, NMI, NR3C1, NR4A2, NT5E, NTS, NUP37, OLFM4, PAGE4, PARM1, PCCB, PCGF2, PCNA, PCTP, PDE4B, PDE4D, PDZRN3, PER3, PIP5K1B, PLAT, PLCB1, PLGRKT, PLN,
PON2, PPP3CA, PRKCA, PRPF4, PRPS2, PRR15L, PSIP1, PSMB9, PTGER2, QPCT, RAD51C, RCBTB2, RCN1, REG1A, REG3A, RESF1, RGCC, RIN2, RLN1, RNASE6, RNF144A, RNF43, RPA3, RPS4Y1, RRM2,
S100A12, SAMM50, SAMSN1, SELENBP1, SERPINA1, SH3BGRL, SH3YL1, SLAMF7, SLC16A1, SLC22A4, SLC39A8, SLC4A1, SLC5A6, SLC7A7, SNAP25, SORD, SPINT2, SQOR, SRGN, ST6GALNAC2, STEAP1, STOML2, SUCLG2, SVIL, TFF1,
TFF3, THBD, TLR4, TMEM106B, TMEM158, TMX4, TOB1, TOR3A, TOX3, TP53I3, TPBG, TRIB2, TST, UBE2E3, UGT2B17, WFDC2, WIPF1, WT1, XCL1, XK, ZBTB18

Down-regulated or lower (242):
ABCA8, ABLIM1, ADCY9, ADGRF5, ADGRG6, ADH1B, ADIPOQ, ADM, AGT, AKR1B10, AKR1C1, AKR1C2, ALB, AMIGO2, AMOTL2, ANGPTL4, ANKRD11, ANXA10, AQP1, ARHGAP29, ARHGEF6, ARMCX3, ASNS, ASS1, BAALC,
BEX1, BEX4, BHMT2, BPIFA1, C3, C4BPA, C4BPB, CALCA, CALR, CAP1, CARMIL1, CCN1, CCN2, CCNL1, CDIP1, CDO1, CGA, CHI3L2, CHIC2, CITED1, CLDN4, CLEC3B, COBLL1, COL2A1, CP,
CRHBP, CRISP3, CRYAB, CSK, CSRP2, CTSD, CTSL, DCLK1, DDAH1, DDIT3, DDX21, DDX6, DEPP1, DHRS2, DKK1, DLC1, DNAJA3, DNM1L, DSP, DTNA, EFNA1, EIF4H, EIF5A, ELOVL5, EN1,
FABP4, FCN3, FGG, FHL1, FMO2, FN1, FOXG1, FRS2, FXYD5, G0S2, GABRP, GAL, GAP43, GNAS, GPX3, GSTA1, GTPBP2, HEY1, HMOX1, HOPX, HOXC6, HSD17B2, HSP90AA1, HSPA1A, HSPB8,
IFNAR1, ITPKC, JAM2, KIF5B, KLF6, KPNB1, KRT14, KRT17, KRT19, KRT5, KRT6A, KRT7, LAMB1, LDHA, LHFPL6, LIMCH1, LOX, LPL, LY6E, LYN, MAB21L1, MAP7, MARCO, MARK1, MBP,
MEOX2, MFAP3L, MLLT11, MSX1, MTCH1, MXRA7, MYC, MYO6, NAA15, NAP1L4, NEFM, NGFR, NOAZFP, NOTCH1, NPC1, NPIPA1, NPR3, NPTX2, NUPR1, OBSL1, OSBPL1A, OXTR, PAPSS2, PCBP2, PEG10,
PERP, PHACTR2, PIEZO2, PLA2G2A, PLAAT3, PLIN2, PLS3, PLXND1, PMP2, PPIF, PPL, PPP1R15A, PRDX1, PROM1, PRSS8, PTK2B, PTX3, PXDC1, PXDN, RALA, RAP1B, RAP1GAP2, RBP4, RBPMS, REEP1,
RET, RETREG1, RFTN1, RGS16, SCAF4, SCD5, SEC14L1, SERPINB5, SERPINH1, SFRP4, SFTPA2, SFTPB, SGCE, SIKE1, SIRT3, SLC20A1, SLC38A1, SLC6A14, SLCO4A1, SLPI, SMAD7, SOWAHC, SOX11, SPHK1, SPINK2,
SPRR1B, SPRR3, SPRY4, SQSTM1, STC2, STK26, SWAP70, SYT17, TACSTD2, TAF9, TAGLN, TCAF1, TENT5A, TFPI, TFPI2, THBS2, THBS4, TIMM22, TIMP1, TIMP3, TMED5, TMED9, TMEM41B, TNFRSF12A, TNFRSF1A,
TPST1, TRIB3, TRIO, TSPYL5, TUBB2B, TUBB6, TXNRD1, UGCG, VPS4B, WASL, WDR7, YBX1, ZFHX4, ZNF117, ZNF165, ZNF281, ZNF415

Gene list: HDAC11
